# CPC006 SW620 6H-BRD-K52075040-44.4

Organism: Homo sapiens
Source: Enrichr library LINCS L1000 Chem Pert
Set type: genes differentially expressed after treatment with a drug or compound
Resource: https://clue.io/

Up-regulated or higher (92):
SYNE2, CENPN, GP2, ZRSR2, HADHB, ABHD5, SYNGR3, SMC1A, ZNF93, PODXL, ZNF586, CD44, AURKA, PLK1, APOC4, GYS1, HNRNPA3, ALDOB, ASAP2, ZNRF4, CEP97, RMC1, MELK, CHD7, MNAT1,
ZNHIT1, HADHA, ATP2C1, AAK1, C5, ANXA2P1, DDX18, EP300, CASKIN2, EIF4B, CASP10, PHGDH, SLC22A1, EDA, APEH, CPNE6, ITGB5, BNC2, ANKRD12, HEMK1, AKAP13, AMT, PLXDC1, SSTR3, ALDH18A1,
NPHS2, PPP2R5A, B3GALT1, POLD4, NPHS1, IGFBP1, DNTTIP2, CD81, CLCN7, ZNF839, CDH3, AMZ2, CDC14B, GAR1, POLR1HASP, BATF, ZNF84, CHRNA9, H3C11, IFT81, GDI2, ACKR4, HSP90B1, ATAD2, URI1,
AGK, DICER1, ADH5, CLN3, PTK2B, ERGIC3, ADCY2, DDX19A, ZZEF1, CRY2, BHMT2, CDHR1, ASMT, FNDC4, ZP2, MAIP1, BAHD1

Down-regulated or lower (52):
- ABCC5 (ATP binding cassette subfamily C member 5)
- ABHD2 (abhydrolase domain containing 2, acylglycerol lipase)
- ABHD4 (abhydrolase domain containing 4, N-acyl phospholipase B)
- ACSF2 (acyl-CoA synthetase family member 2)
- ADAMTS7 (ADAM metallopeptidase with thrombospondin type 1 motif 7)
- ADRA1A (adrenoceptor alpha 1A)
- AFM (afamin)
- AGL (amylo-alpha-1,6-glucosidase and 4-alpha-glucanotransferase)
- ALDH3B1 (aldehyde dehydrogenase 3 family member B1)
- AOAH (acyloxyacyl hydrolase)
- APBA1 (amyloid beta precursor protein binding family A member 1)
- APOOL (apolipoprotein O like)
- BICD2 (BICD cargo adaptor 2)
- C1orf35 (chromosome 1 open reading frame 35)
- CALU (calumenin)
- CALY (calcyon neuron specific vesicular protein)
- CCDC30 (coiled-coil domain containing 30)
- CCNB1 (cyclin B1)
- CDC14B (cell division cycle 14B)
- CDC42EP4 (CDC42 effector protein 4)
- CDH17 (cadherin 17)
- CENPS (centromere protein S)
- CHRNA3 (cholinergic receptor nicotinic alpha 3 subunit)
- CLCNKB (chloride voltage-gated channel Kb)
- CLDN15 (claudin 15)
- COMMD8 (COMM domain containing 8)
- CPN2 (carboxypeptidase N subunit 2)
- CYP51A1 (cytochrome P450 family 51 subfamily A member 1)
- DMTF1 (cyclin D binding myb like transcription factor 1)
- DSN1 (DSN1 component of MIS12 kinetochore complex)
- DUSP7 (dual specificity phosphatase 7)
- EGFR (epidermal growth factor receptor)
- EHD2 (EH domain containing 2)
- FERMT2 (FERM domain containing kindlin 2)
- FOXN1 (forkhead box N1)
- GCLC (glutamate-cysteine ligase catalytic subunit)
- GPD2 (glycerol-3-phosphate dehydrogenase 2)
- H2BC8 (H2B clustered histone 8)
- HUS1 (HUS1 checkpoint clamp component)
- IGF1R (insulin like growth factor 1 receptor)
- IGHM (immunoglobulin heavy constant mu)
- IL16 (interleukin 16)
- INF2 (inverted formin 2)
- KEAP1 (kelch like ECH associated protein 1)
- KLHL35 (kelch like family member 35)
- KRT19P2 (keratin 19 pseudogene 2)
- LILRA2 (leukocyte immunoglobulin like receptor A2)
- RPAIN (RPA interacting protein)
- TM4SF1 (transmembrane 4 L six family member 1)
- WASHC3 (WASH complex subunit 3)
- ZXDB (zinc finger X-linked duplicated B)
- ZXDC (ZXD family zinc finger C)
